Organism: Homo sapiens
Source: Harmonizome dataset Tahoe Therapeutics Tahoe 100M Perturbation Atlas
Set type: drug perturbation
Association: gene-drug perturbation associations by differential expression of gene following drug perturbation
Measurement: gene expression by RNA-seq

Increased expression (100):
- TMSB10 (thymosin beta 10)
- RALGAPA1 (Ral GTPase activating protein catalytic subunit alpha 1)
- RPL23 (ribosomal protein L23)
- WSB1 (WD repeat and SOCS box containing 1)
- ZC3HAV1 (zinc finger CCCH-type containing, antiviral 1)
- UACA (uveal autoantigen with coiled-coil domains and ankyrin repeats)
- RPL35A (ribosomal protein L35a)
- JMJD1C (jumonji domain containing 1C)
- PHIP (PHIP subunit of CUL4-Ring ligase complex)
- INTS6 (integrator complex subunit 6)
- RCOR1 (REST corepressor 1)
- RAPGEF2 (Rap guanine nucleotide exchange factor 2)
- HS3ST5 (heparan sulfate-glucosamine 3-sulfotransferase 5)
- WWOX (WW domain containing oxidoreductase)
- RPS6 (ribosomal protein S6)
- HCN1 (hyperpolarization activated cyclic nucleotide gated potassium channel 1)
- FOXP2 (forkhead box P2)
- IGF2 (insulin like growth factor 2)
- EIF2S2 (eukaryotic translation initiation factor 2 subunit beta)
- SRPK2 (SRSF protein kinase 2)
- SMYD3 (SET and MYND domain containing 3)
- MTHFD1L (methylenetetrahydrofolate dehydrogenase (NADP+ dependent) 1 like)
- RPS14 (ribosomal protein S14)
- APLP2 (amyloid beta precursor like protein 2)
- ZCCHC7 (zinc finger CCHC-type containing 7)
- GALNTL6 (polypeptide N-acetylgalactosaminyltransferase like 6)
- TEAD1 (TEA domain transcription factor 1)
- MAP1LC3B (microtubule associated protein 1 light chain 3 beta)
- PDSS2 (decaprenyl diphosphate synthase subunit 2)
- GAPDH (glyceraldehyde-3-phosphate dehydrogenase)
- RSF1 (remodeling and spacing factor 1)
- SIPA1L3 (signal induced proliferation associated 1 like 3)
- TRAK1 (trafficking kinesin protein 1)
- SF3B1 (splicing factor 3b subunit 1)
- CSNK1A1 (casein kinase 1 alpha 1)
- GPHN (gephyrin)
- KMT2E (lysine methyltransferase 2E (inactive))
- TMEM165 (transmembrane protein 165)
- PITPNC1 (phosphatidylinositol transfer protein cytoplasmic 1)
- PARD3B (par-3 family cell polarity regulator beta)
- GARRE1 (granule associated Rac and RHOG effector 1)
- MDK (midkine)
- BRWD1 (bromodomain and WD repeat domain containing 1)
- BPTF (bromodomain PHD finger transcription factor)
- ACAP2 (ArfGAP with coiled-coil, ankyrin repeat and PH domains 2)
- KLHL24 (kelch like family member 24)
- NFE2L2 (NFE2 like bZIP transcription factor 2)
- RPS27A (ribosomal protein S27a)
- RABGEF1 (RAB guanine nucleotide exchange factor 1)
- BRD2 (bromodomain containing 2)
- MBD5 (methyl-CpG binding domain protein 5)
- TTC17 (tetratricopeptide repeat domain 17)
- RAB7A (RAB7A, member RAS oncogene family)
- NSMCE2 (NSE2 SUMO ligase component of SMC5/6 complex)
- RAD51B (RAD51 paralog B)
- FTL (ferritin light chain)
- CNRIP1 (cannabinoid receptor interacting protein 1)
- TTC3 (tetratricopeptide repeat domain 3)
- SLC38A2 (solute carrier family 38 member 2)
- RPS8 (ribosomal protein S8)
- STXBP5 (syntaxin binding protein 5)
- RPS16 (ribosomal protein S16)
- TPT1 (tumor protein, translationally-controlled 1)
- BCAS3 (BCAS3 microtubule associated cell migration factor)
- GBE1 (1,4-alpha-glucan branching enzyme 1)
- RPL9 (ribosomal protein L9)
- TBC1D22A (TBC1 domain family member 22A)
- NXN (nucleoredoxin)
- RPS13 (ribosomal protein S13)
- PIK3C2A (phosphatidylinositol-4-phosphate 3-kinase catalytic subunit type 2 alpha)
- ZC3H12B (zinc finger CCCH-type containing 12B)
- PDIA3 (protein disulfide isomerase family A member 3)
- PPDPF (pancreatic progenitor cell differentiation and proliferation factor)
- ZNF638 (zinc finger protein 638)
- EIF1 (eukaryotic translation initiation factor 1)
- MKNK2 (MAPK interacting serine/threonine kinase 2)
- DDX46 (DEAD-box helicase 46)
- MAGT1 (magnesium transporter 1)
- ARID2 (AT-rich interaction domain 2)
- AUTS2 (activator of transcription and developmental regulator AUTS2)
- WDR44 (WD repeat domain 44)
- ID1 (inhibitor of DNA binding 1)
- PCLO (piccolo presynaptic cytomatrix protein)
- BCKDHB (branched chain keto acid dehydrogenase E1 subunit beta)
- RPL37A (ribosomal protein L37a)
- R3HDM1 (R3H domain containing 1)
- CDC42BPA (CDC42 binding protein kinase alpha)
- CREBZF (CREB/ATF bZIP transcription factor)
- FN1 (fibronectin 1)
- MEF2C (myocyte enhancer factor 2C)
- DDIT3 (DNA damage inducible transcript 3)
- ITSN2 (intersectin 2)
- SUN1 (Sad1 and UNC84 domain containing 1)
- RPS27 (ribosomal protein S27)
- SVIL (supervillin)
- SMAD2 (SMAD family member 2)
- RPLP1 (ribosomal protein lateral stalk subunit P1)
- TNRC6A (trinucleotide repeat containing adaptor 6A)
- SYT1 (synaptotagmin 1)
- CUX1 (cut like homeobox 1)

Decreased expression (100):
- HSP90AB1 (heat shock protein 90 alpha family class B member 1)
- GPC3 (glypican 3)
- COL5A2 (collagen type V alpha 2 chain)
- PEG10 (paternally expressed 10)
- TMSB4X (thymosin beta 4 X-linked)
- ROBO1 (roundabout guidance receptor 1)
- NPM1 (nucleophosmin 1)
- TSC22D2 (TSC22 domain family member 2)
- HSP90AA1 (heat shock protein 90 alpha family class A member 1)
- POTEF (POTE ankyrin domain family member F)
- ITGB1 (integrin subunit beta 1)
- HNRNPA2B1 (heterogeneous nuclear ribonucleoprotein A2/B1)
- CDH6 (cadherin 6)
- ADGRL2 (adhesion G protein-coupled receptor L2)
- COL3A1 (collagen type III alpha 1 chain)
- DST (dystonin)
- RPS2 (ribosomal protein S2)
- ALDH1A1 (aldehyde dehydrogenase 1 family member A1)
- CSDE1 (cold shock domain containing E1)
- ACTG1 (actin gamma 1)
- HSPA5 (heat shock protein family A (Hsp70) member 5)
- CTNNA3 (catenin alpha 3)
- RAI1 (retinoic acid induced 1)
- ZNF292 (zinc finger protein 292)
- CENPF (centromere protein F)
- PRKDC (protein kinase, DNA-activated, catalytic subunit)
- SET (SET nuclear proto-oncogene)
- CCN2 (cellular communication network factor 2)
- CFL2 (cofilin 2)
- TOP2A (DNA topoisomerase II alpha)
- YBX1 (Y-box binding protein 1)
- MKI67 (marker of proliferation Ki-67)
- NRG1 (neuregulin 1)
- H1-0 (H1.0 linker histone)
- CALR (calreticulin)
- H1-4 (H1.4 linker histone, cluster member)
- TPM3 (tropomyosin 3)
- IQGAP1 (IQ motif containing GTPase activating protein 1)
- ATP5F1B (ATP synthase F1 subunit beta)
- SFRP4 (secreted frizzled related protein 4)
- ANXA1 (annexin A1)
- ARHGAP15 (Rho GTPase activating protein 15)
- PDGFC (platelet derived growth factor C)
- HNRNPK (heterogeneous nuclear ribonucleoprotein K)
- ADGRL3 (adhesion G protein-coupled receptor L3)
- HNRNPU (heterogeneous nuclear ribonucleoprotein U)
- CALM2 (calmodulin 2)
- HDAC2 (histone deacetylase 2)
- ACTR2 (actin related protein 2)
- HSPD1 (heat shock protein family D (Hsp60) member 1)
- ANXA5 (annexin A5)
- LRRC4C (leucine rich repeat containing 4C)
- VIM (vimentin)
- ARL6IP1 (ARL6 interacting reticulophagy regulator 1)
- TXNRD1 (thioredoxin reductase 1)
- THBS1 (thrombospondin 1)
- EMP1 (epithelial membrane protein 1)
- HSP90B1 (heat shock protein 90 beta family member 1)
- FUBP1 (far upstream element binding protein 1)
- CXADR (CXADR cell adhesion molecule)
- NTM (neurotrimin)
- RFPL4B (ret finger protein like 4B)
- CKAP5 (cytoskeleton associated protein 5)
- CANX (calnexin)
- EIF4G2 (eukaryotic translation initiation factor 4 gamma 2)
- NUCKS1 (nuclear casein kinase and cyclin dependent kinase substrate 1)
- EIF4G1 (eukaryotic translation initiation factor 4 gamma 1)
- MACF1 (microtubule actin crosslinking factor 1)
- PCDH7 (protocadherin 7)
- NUSAP1 (nucleolar and spindle associated protein 1)
- PAPOLA (poly(A) polymerase alpha)
- TPM1 (tropomyosin 1)
- USP3 (ubiquitin specific peptidase 3)
- DMD (dystrophin)
- PDCD5 (programmed cell death 5)
- HNRNPA1 (heterogeneous nuclear ribonucleoprotein A1)
- AP3B1 (adaptor related protein complex 3 subunit beta 1)
- BACH2 (BACH transcriptional regulator 2)
- CCT6A (chaperonin containing TCP1 subunit 6A)
- OSBPL9 (oxysterol binding protein like 9)
- GULP1 (GULP PTB domain containing engulfment adaptor 1)
- HNRNPM (heterogeneous nuclear ribonucleoprotein M)
- RPL6 (ribosomal protein L6)
- HNRNPH3 (heterogeneous nuclear ribonucleoprotein H3)
- PABPC1 (poly(A) binding protein cytoplasmic 1)
- PAICS (phosphoribosylaminoimidazole carboxylase and phosphoribosylaminoimidazolesuccinocarboxamide synthase)
- CKAP2 (cytoskeleton associated protein 2)
- ERBB4 (erb-b2 receptor tyrosine kinase 4)
- RPL7 (ribosomal protein L7)
- SUPT5H (SPT5 homolog, DSIF elongation factor subunit)
- TCEA1 (transcription elongation factor A1)
- STMN1 (stathmin 1)
- PRAG1 (PEAK1 related, kinase-activating pseudokinase 1)
- TAF1D (TATA-box binding protein associated factor, RNA polymerase I subunit D)
- YWHAE (tyrosine 3-monooxygenase/tryptophan 5-monooxygenase activation protein epsilon)
- PCDH9 (protocadherin 9)
- TUBA1B (tubulin alpha 1b)
- PUM1 (pumilio RNA binding family member 1)
- GNL3 (G protein nucleolar 3)
- ANXA2 (annexin A2)

Gene list: Lenalidomide (hemihydrate)_NCI-H661
Lenalidomide (hemihydrate) perturbation in NCI-H661 cell line (Tahoe Therapeutics)
